MGS28 Murine hindlimb age112d mdx v ctl PMID 12874102
Mus musculus, Enrichr library SysMyo Muscle Gene Sets

Study: PMID:12874102
Set type: genes differentially expressed in disease samples or models against controls
Resource: http://sys-myo.rhcloud.com/

Up-regulated or higher (100):
- Abracl (ABRA C-terminal like)
- AI607873
- Akr1b8 (aldo-keto reductase family 1, member B8)
- Ankrd1 (ankyrin repeat domain 1)
- Anxa1 (annexin A1)
- Anxa4 (annexin A4)
- Apobec1 (apolipoprotein B mRNA editing enzyme, catalytic polypeptide 1)
- Arl6ip5 (ADP-ribosylation factor-like 6 interacting protein 5)
- Arpc2 (actin related protein 2/3 complex, subunit 2)
- Atf3 (activating transcription factor 3)
- Basp1 (brain abundant, membrane attached signal protein 1)
- Blnk (B cell linker)
- C1qa (complement component 1, q subcomponent, alpha polypeptide)
- C1qb (complement component 1, q subcomponent, beta polypeptide)
- C1qc (complement component 1, q subcomponent, C chain)
- Cacng1 (calcium channel, voltage-dependent, gamma subunit 1)
- Cav3 (caveolin 3)
- Ccl9 (C-C motif chemokine ligand 9)
- Ccr2 (C-C motif chemokine receptor 2)
- Ccr5 (C-C motif chemokine receptor 5)
- Cd53 (CD53 antigen)
- Cd55 (CD55 molecule, decay accelerating factor for complement)
- Cd55b (CD55 molecule, decay accelerating factor for complement B)
- Cd68 (CD68 antigen)
- Cd74 (CD74 antigen (invariant polypeptide of major histocompatibility complex, class II antigen-associated))
- Cdkn1c (cyclin dependent kinase inhibitor 1C)
- Clu (clusterin)
- Col1a1 (collagen, type I, alpha 1)
- Col1a2 (collagen, type I, alpha 2)
- Col3a1 (collagen, type III, alpha 1)
- Col4a1 (collagen, type IV, alpha 1)
- Col5a2 (collagen, type V, alpha 2)
- Col6a2 (collagen, type VI, alpha 2)
- Col6a3 (collagen, type VI, alpha 3)
- Csf1r (colony stimulating factor 1 receptor)
- Ctsc (cathepsin C)
- Ctss (cathepsin S)
- Ctsz (cathepsin Z)
- Cyba (cytochrome b-245, alpha polypeptide)
- Evi2a (ecotropic viral integration site 2a)
- Fbln2 (fibulin 2)
- Gm10123 (predicted pseudogene 10123)
- Gnai2 (G protein subunit alpha i2)
- H2-Aa (histocompatibility 2, class II antigen A, alpha)
- H2-Ab1 (histocompatibility 2, class II antigen A, beta 1)
- H2-D1 (histocompatibility 2, D region locus 1)
- H2-Eb1 (histocompatibility 2, class II antigen E beta)
- Igtp (interferon gamma induced GTPase)
- Iqgap1 (IQ motif containing GTPase activating protein 1)
- Mpp1 (membrane protein, palmitoylated)
- Laptm5 (lysosomal-associated protein transmembrane 5)
- LGALS3ITM2A
- Lilrb4b (leukocyte immunoglobulin-like receptor, subfamily B, member 4B)
- Lox (lysyl oxidase)
- Lrrfip1 (leucine rich repeat (in FLII) interacting protein 1)
- Lsp1 (lymphocyte specific 1)
- Ly86 (lymphocyte antigen 86)
- Lyz1 (lysozyme 1)
- Maged2 (MAGE family member D2)
- Mmp12 (matrix metallopeptidase 12)
- Mpeg1 (macrophage expressed gene 1)
- Mybph (myosin binding protein H)
- Myl4 (myosin, light polypeptide 4)
- Nabp1 (nucleic acid binding protein 1)
- Plekho1 (pleckstrin homology domain containing O1)
- Plp2 (proteolipid protein 2)
- Plp2rt (proteolipid protein 2, retrotransposed)
- Postn (periostin, osteoblast specific factor)
- Ppia (peptidylprolyl isomerase A)
- Ppic (peptidylprolyl isomerase C)
- Ptprc (protein tyrosine phosphatase receptor type C)
- Ralgps1 (Ral GEF with PH domain and SH3 binding motif 1)
- Rasa4 (RAS p21 protein activator 4)
- Reep1 (receptor accessory protein 1)
- Rnh1 (ribonuclease/angiogenin inhibitor 1)
- Rrad (Ras-related associated with diabetes)
- Runx1 (runt related transcription factor 1)
- S100a13 (S100 calcium binding protein A13)
- Sap30 (Sin3A associated protein 30)
- Serpina3n (serine (or cysteine) peptidase inhibitor, clade A, member 3N)
- Serpinb6a (serine (or cysteine) peptidase inhibitor, clade B, member 6a)
- Spp1 (secreted phosphoprotein 1)
- Sirpa (signal-regulatory protein alpha)
- Lat2 (linker for activation of T cells family, member 2)
- Socs3 (suppressor of cytokine signaling 3)
- Sox1 (SRY (sex determining region Y)-box 1)
- Stab1 (stabilin 1)
- Stbd1 (starch binding domain 1)
- Tceal9 (transcription elongation factor A like 9)
- Tmem176b (transmembrane protein 176B)
- Tmsb10 (thymosin beta 10)
- Tmsb10b (thymosin beta 10b)
- Tnc (tenascin C)
- Tnfaip2 (tumor necrosis factor, alpha-induced protein 2)
- Tnnt2 (troponin T2, cardiac)
- Lcp1 (lymphocyte cytosolic protein 1)
- Tubb5 (tubulin, beta 5 class I)
- Tubb6 (tubulin, beta 6 class V)
- Txn1 (thioredoxin 1)
- Tyrobp (TYRO protein tyrosine kinase binding protein)
